Set: C-75-6399
Species: Homo sapiens
Database: Harmonizome dataset CMAP Signatures of Differentially Expressed Genes for Small Molecules
Set type: small molecule perturbation
Association: gene-small molecule associations by differential expression of gene following small molecule perturbation
Measurement: gene expression by microarray

Increased expression (97):
- DCAKD (dephospho-CoA kinase domain containing)
- PLXNB2 (plexin B2)
- APC (APC regulator of Wnt signaling pathway)
- PDCD2 (programmed cell death 2)
- ITGB1 (integrin subunit beta 1)
- ECE1 (endothelin converting enzyme 1)
- IGFLR1 (IGF like family receptor 1)
- ALDH4A1 (aldehyde dehydrogenase 4 family member A1)
- WNT1 (Wnt family member 1)
- HPCAL4 (hippocalcin like 4)
- FUT6 (fucosyltransferase 6)
- DOK1 (docking protein 1)
- ALDOB (aldolase, fructose-bisphosphate B)
- SPSB3 (splA/ryanodine receptor domain and SOCS box containing 3)
- SH3TC1 (SH3 domain and tetratricopeptide repeats 1)
- LLGL1 (LLGL scribble cell polarity complex component 1)
- RGS11 (regulator of G protein signaling 11)
- HOXB2 (homeobox B2)
- RB1 (RB transcriptional corepressor 1)
- ICAM1 (intercellular adhesion molecule 1)
- TBXAS1 (thromboxane A synthase 1)
- USP20 (ubiquitin specific peptidase 20)
- PRSS53 (serine protease 53)
- SPINK5 (serine peptidase inhibitor Kazal type 5)
- RHBDD3 (rhomboid domain containing 3)
- C1orf54 (chromosome 1 open reading frame 54)
- RAB3IL1 (RAB3A interacting protein like 1)
- ACVR1B (activin A receptor type 1B)
- CDK5R2 (cyclin dependent kinase 5 regulatory subunit 2)
- SULF1 (sulfatase 1)
- SPN (sialophorin)
- KLHL25 (kelch like family member 25)
- GAD2 (glutamate decarboxylase 2)
- BAIAP3 (BAI1 associated protein 3)
- MIR9-1HG (MIR9-1 host gene)
- SLC6A11 (solute carrier family 6 member 11)
- GADD45G (growth arrest and DNA damage inducible gamma)
- TLN2 (talin 2)
- CA14 (carbonic anhydrase 14)
- CLIC5 (CLIC family member 5)
- SPAG8 (sperm associated antigen 8)
- BCAT1 (branched chain amino acid transaminase 1)
- DLX2 (distal-less homeobox 2)
- APOM (apolipoprotein M)
- CDC42 (cell division cycle 42)
- ATP10A (ATPase phospholipid transporting 10A (putative))
- FGFR4 (fibroblast growth factor receptor 4)
- MAP7D3 (MAP7 domain containing 3)
- ESRRG (estrogen related receptor gamma)
- ROBO4 (roundabout guidance receptor 4)
- NCALD (neurocalcin delta)
- INVS (inversin)
- MAGOH2P (mago homolog 2, pseudogene)
- LRP1 (LDL receptor related protein 1)
- CYRIB (CYFIP related Rac1 interactor B)
- LOXL3 (lysyl oxidase like 3)
- ADGRL2 (adhesion G protein-coupled receptor L2)
- NPR3 (natriuretic peptide receptor 3)
- PDGFRA (platelet derived growth factor receptor alpha)
- FUT7 (fucosyltransferase 7)
- DUSP2 (dual specificity phosphatase 2)
- TTLL7 (tubulin tyrosine ligase like 7)
- KLHL1 (kelch like family member 1)
- PILRA (paired immunoglobin like type 2 receptor alpha)
- SLITRK5 (SLIT and NTRK like family member 5)
- PRKAR1B (protein kinase cAMP-dependent type I regulatory subunit beta)
- DOCK10 (dedicator of cytokinesis 10)
- HOXD1 (homeobox D1)
- ITGA10 (integrin subunit alpha 10)
- DDN (dendrin)
- IL12RB1 (interleukin 12 receptor subunit beta 1)
- IFT54 (intraflagellar transport 54)
- CD4 (CD4 molecule)
- MYCL (MYCL proto-oncogene, bHLH transcription factor)
- SMARCA2 (SWI/SNF related BAF chromatin remodeling complex subunit ATPase 2)
- COL4A3 (collagen type IV alpha 3 chain)
- FNDC11 (fibronectin type III domain containing 11)
- KDM5D (lysine demethylase 5D)
- MAP2K7 (mitogen-activated protein kinase kinase 7)
- SMAD5-AS1 (SMAD5 antisense RNA 1)
- SULT1A2 (sulfotransferase family 1A member 2)
- FBXL7 (F-box and leucine rich repeat protein 7)
- SCNN1B (sodium channel epithelial 1 subunit beta)
- GUCA1A (guanylate cyclase activator 1A)
- CERS4 (ceramide synthase 4)
- KRT86 (keratin 86)
- MFAP3L (microfibril associated protein 3 like)
- RSPH14 (radial spoke head 14 homolog)
- TDRKH (tudor and KH domain containing)
- HR (HR lysine demethylase and nuclear receptor corepressor)
- KRT7 (keratin 7)
- RNF126P1 (ring finger protein 126 pseudogene 1)
- PLA2G6 (phospholipase A2 group VI)
- PLAC4 (placenta associated 4)
- CLEC11A (C-type lectin domain containing 11A)
- PIK3IP1 (phosphoinositide-3-kinase interacting protein 1)
- RNASE1 (ribonuclease A family member 1, pancreatic)

Decreased expression (99):
- APLP1 (amyloid beta precursor like protein 1)
- ARHGAP19 (Rho GTPase activating protein 19)
- B3GNT4 (UDP-GlcNAc:betaGal beta-1,3-N-acetylglucosaminyltransferase 4)
- B9D2 (B9 domain containing 2)
- BCHE (butyrylcholinesterase)
- CBX7 (chromobox 7)
- CD33 (CD33 molecule)
- CDIP1 (cell death inducing p53 target 1)
- CGREF1 (cell growth regulator with EF-hand domain 1)
- CHRNB1 (cholinergic receptor nicotinic beta 1 subunit)
- CISH (cytokine inducible SH2 containing protein)
- CLDN11 (claudin 11)
- CLSPN (claspin)
- CSRNP3 (cysteine and serine rich nuclear protein 3)
- CUL9 (cullin 9)
- DISC1 (DISC1 scaffold protein)
- DNAJC28 (DnaJ heat shock protein family (Hsp40) member C28)
- DRC4 (dynein regulatory complex subunit 4)
- DSCAM (DS cell adhesion molecule)
- EFNA3 (ephrin A3)
- ENTPD7 (ectonucleoside triphosphate diphosphohydrolase 7)
- EPHX2 (epoxide hydrolase 2)
- EPN1 (epsin 1)
- ERMAP (erythroblast membrane associated protein (Scianna blood group))
- ETS1 (ETS proto-oncogene 1, transcription factor)
- EYA4 (EYA transcriptional coactivator and phosphatase 4)
- FBXO31 (F-box protein 31)
- FLT4 (fms related receptor tyrosine kinase 4)
- FMO4 (flavin containing dimethylaniline monoxygenase 4)
- GAL3ST4 (galactose-3-O-sulfotransferase 4)
- GPATCH2L (G-patch domain containing 2 like)
- GRB7 (growth factor receptor bound protein 7)
- GUSBP3 (GUSB pseudogene 3)
- H2AC16 (H2A clustered histone 16)
- H3C1 (H3 clustered histone 1)
- HGFAC (HGF activator)
- HIRA (histone cell cycle regulator)
- HLX (H2.0 like homeobox)
- KAT5 (lysine acetyltransferase 5)
- KBTBD4 (kelch repeat and BTB domain containing 4)
- KDM5C (lysine demethylase 5C)
- KIF3A (kinesin family member 3A)
- KLF3 (KLF transcription factor 3)
- LAMC3 (laminin subunit gamma 3)
- LLPH (LLP homolog, long-term synaptic facilitation factor)
- LMTK2 (lemur tail kinase 2)
- LOC390998
- LRCH1 (leucine rich repeats and calponin homology domain containing 1)
- MPZ (myelin protein zero)
- MRPS18C (mitochondrial ribosomal protein S18C)
- MVD (mevalonate diphosphate decarboxylase)
- NFKBIL1 (NFKB inhibitor like 1)
- NUP62CL (nucleoporin 62 C-terminal like)
- OLFML2B (olfactomedin like 2B)
- OR1D2 (olfactory receptor family 1 subfamily D member 2)
- P2RY6 (pyrimidinergic receptor P2Y6)
- PADI2 (peptidyl arginine deiminase 2)
- PCDHGA8 (protocadherin gamma subfamily A, 8)
- PDE8B (phosphodiesterase 8B)
- PENK (proenkephalin)
- PGPEP1 (pyroglutamyl-peptidase I)
- PID1 (phosphotyrosine interaction domain containing 1)
- PKD2L1 (polycystin 2 like 1, transient receptor potential cation channel)
- PMCHL1 (pro-melanin concentrating hormone like 1 (pseudogene))
- PWAR5 (Prader Willi/Angelman region RNA 5)
- RAB4B (RAB4B, member RAS oncogene family)
- RBMS3 (RNA binding motif single stranded interacting protein 3)
- RETN (resistin)
- RHBDF2 (rhomboid 5 homolog 2)
- RND1 (Rho family GTPase 1)
- RPAP1 (RNA polymerase II associated protein 1)
- RUNX1-IT1 (RUNX1 intronic transcript 1)
- SCN1B (sodium voltage-gated channel beta subunit 1)
- SCUBE3 (signal peptide, CUB domain and EGF like domain containing 3)
- SLC4A3 (solute carrier family 4 member 3)
- SMUG1 (single-strand-selective monofunctional uracil-DNA glycosylase 1)
- SRD5A3 (steroid 5 alpha-reductase 3)
- SSBP3 (single stranded DNA binding protein 3)
- SULT4A1 (sulfotransferase family 4A member 1)
- TAOK1 (TAO kinase 1)
- TFF2 (trefoil factor 2)
- THG1L (tRNA-histidine guanylyltransferase 1 like)
- TMEM209 (transmembrane protein 209)
- TMEM242 (transmembrane protein 242)
- TNFSF12 (TNF superfamily member 12)
- TOP3B (DNA topoisomerase III beta)
- TRPV1 (transient receptor potential cation channel subfamily V member 1)
- TTC31 (tetratricopeptide repeat domain 31)
- TXK (TXK tyrosine kinase)
- USB1 (U6 snRNA biogenesis phosphodiesterase 1)
- VGF (VGF nerve growth factor inducible)
- VNN2 (vanin 2)
- YY2 (YY2 transcription factor)
- ZFHX2 (zinc finger homeobox 2)
- ZNF141 (zinc finger protein 141)
- ZNF280D (zinc finger protein 280D)
- ZNF586 (zinc finger protein 586)
- ZNF639 (zinc finger protein 639)
- ZNF667 (zinc finger protein 667)
